GOLGA6C
Homo sapiens, CM4AI KOLF21J CRISPRi Gene Perturbation Atlas, Harmonizome

Up-regulated genes (206):
CFAP299, PRG4, CCDC163, SH2D3A, TSEN15, FAM209B, NIM1K, LOC107986837, NOS1, ACCSL, DENND6B, SHE, CDK6, TMEM151A, TMEM225B, SLFN14, PAN2, CASK, CTAGE4, IL2RB, TUBB4B, GARIN6, CD200R1, NOLC1, LMO3,
CRHR1, BST2, SH3TC1, RHAG, GOLGA8N, KPNA7, OAS3, GPR52, ACVRL1, CPLANE2, APOC2, CSMD1, OR8G1, ENTPD1, CD3E, FAIM2, DND1, MYO1A, TDRD10, C8orf48, RPS17, CXCR4, LYLDT1, ADRB3, PWWP2A,
OPALIN, DRAM2, IL1B, FZD1, GJD3, ACTL8, LRRC9, C10orf90, TSPAN8, KLK11, RPL27, PLET1, SMIM43, PTH2, GPR78, IL6, NYX, SLC27A4, C1orf105, CXCL13, GPN3, PLA1A, CDSN, APLP2, LRRC51,
BTBD19, PCP4L1, AK9, AMACR, PABPC1L2B, TAF3, TRMT1L, MC5R, KPNA6, CA5A, OC90, PKP1, PCDH8, SMC2, TIE1, SLC8A3, TAF9B, NENF, CXCR6, ALOXE3, CD68, ZNF675, KCNJ9, RTN4, ZMYND15,
MYPN, SAA2, PMP2, PAX3, FOLH1, MRPL28, LIN7B, NCKAP5, PCDH20, PLIN1, CATSPERD, TNFSF15, CFAP276, PTGFR, SLC7A9, PDCL, LINC02798, MAEL, TLR4, SNRPG, OR56A3, RPS29, MAGEC3, NLRP10, SSTR1,
MTERF3, PARP10, RELN, CCDC71, KCNMB1, COMP, KIF11, AGAP2, PMCH, ITK, STMND1, FAM221B, TMPRSS7, CLEC17A, EFCAB12, ZNF436, PPP5C, FRMPD2, RHPN1, GTSF1, VSTM2A, SYT1, MS4A6E, LYL1, INHBC,
TMEM91, GREP1, EFNB2, ZNF593OS, PTGER1, ZIC4, UBE2U, WSB2, TMEM150B, LGALS12, MIOX, COL19A1, CCNA1, NAA11, CLDN16, PRTN3, GJA5, ACTG2, MID2, TBC1D3L, GTF2H3, MUC6, TPBGL, ZNF534, HEPACAM,
SNIP1, FAM229A, C11orf97, CAT, GOLGA8R, FBXO39, ACOT1, ANGPTL3, ROBO4, HSPA1L, IQCK, CNNM1, WDR93, CHMP2A, ESAM, SLITRK1, PABPC4L, VSX2, CIDEA, CHRD, IGFBP1, BEND2, KCNK4, NMUR1, GPSM2,
SLC26A3, TMEM240, CYP4F12, LANCL3, CATSPER3, BMAL2
